Organism: Homo sapiens
Source: Enrichr library Diabetes Perturbations GEO 2022
Set type: genes differentially expressed in disease samples or models against controls
Resource: https://appyters.maayanlab.cloud/#/Gene_Expression_T2D_Signatures

Up-regulated or higher (186):
EFS, CABLES1, TGM5, RSPH4A, GBP6, SCARA5, BMP4, HTRA3, DCLK3, FMO2, NPAS2, PAPPA2, LTC4S, KLHL38, KIF26B, NOTCH3, MAOB, FGF21, RNASE10, BATF, MUSK, SYT13, TRPV2, TEX26, CACNA1G,
RANBP3L, NOS2, SCN7A, WNK4, ABLIM2, SLC6A2, ADAMTS16, CXCL12, ANO3, VSTM2A, ADAMTS5, NREP, MAB21L3, SNCAIP, F3, WNT16, C1RL, ADAMTS1, SBK2, RNF144A, PLIN4, NYNRIN, SELENBP1, LGALS12, HMGCS2,
MTUS2, EDAR, GPRC5C, LIMCH1, SRPX, SLC44A3, SYNPO2, SPATA20, ASPN, ALDH1A1, BMF, NAT8, SLC16A9, HCLS1, OMD, EPS8L2, ATOH8, RAB40B, MEST, NUGGC, IGSF10, LRRC17, TMEM119, GAL3ST1, SH3TC2,
KCNE4, ATP2B4, NPAS4, EPN3, AHSG, DMRT2, CEMIP, C1QTNF2, TOX, ETNK2, LMOD1, CIDEC, DCHS2, PPP1R3B, TTC22, STEAP4, FAS, VSNL1, CLEC14A, CCDC170, PSD4, CIDEB, SLC17A1, CDH3, ZCCHC12,
DAPK1, ABCC3, ARSI, SLC46A3, PLIN5, CASP14, RASL11A, RLN1, NFATC4, LPL, LDB3, ADHFE1, GBP7, P2RX6, P2RX5, ITGA1, SLC1A3, APOL6, HACD4, TLR6, FAM13A, RAD51AP2, DHRS3, ANKRD35, MYBPH,
LYPD6B, GGT5, MYL9, KCNN3, ID3, PPP1R3C, RAB19, CELF5, MEGF6, CYGB, AOC3, NR1H4, SCUBE2, TLR1, FN3K, TSPYL4, MYOM3, ABCG4, ADAMTS15, CYP1B1, LOX, PITPNC1, PTX3, TBXA2R, LPIN1,
BEND5, LRRC75B, TINAG, RSPO2, C1QTNF1, FGF11, KBTBD11, PCP4L1, TRPV1, COL8A2, CREB3L3, GPRIN3, TLR2, SORBS2, GAS6, MAF, ATP8B3, TENM4, RNF144B, SEC14L5, IFNA4, CFAP126, TTC28, HS3ST3B1, ABCA9,
TRIM63, ESR1, HDC, SACK1B, SLC40A1, EPM2A, TLE2, AFAP1L2, EPHB1, MAFB, AGXT

Gene list: GSE144061 FGF6 8Hrs Mm BrownPreadipocytes
Study: GSE144061
